Synergism Pparα Bfu-E Red GSE63836 1
Mus musculus, Enrichr library RNAseq Automatic GEO Signatures Mouse

Study: GSE63836
Set type: genes differentially expressed between conditions of a GEO RNA-seq study

Up-regulated or higher (250):
Maff, Anpep, Frmd4a, Rps6ka1, Camk1d, Slc26a2, Egln3, Hdc, Acp5, Mylk3, Col4a3, Dnm1, Mgarp, Syne1, Prkg1, Fkbp5, Inpp5d, Furin, Pde1b, Fam169a, Gnai3, Lama5, Fes, Lyn, Fut8,
Ift140, Laptm5, Nt5e, Irag2, Nckap1l, Igf1r, Anxa2, Calcrl, Rnf128, Acss1, Vat1, Prdm11, Pstpip2, Kif1c, Cracr2a, Mxd4, Hhex, Itprid2, Slc35c1, Acaa2, Birc3, Slc26a9, Man2a2, Anxa11, Mt1,
Amotl1, Dglucy, Itpripl1, Rbm20, Aldoc, Dapk1, Tbc1d8, Tmod3, Gna14, Bmpr1a, Septin1, Cd209c, Gsta4, Msh5, Ehbp1, Fuca2, Arhgef3, Xpnpep1, Ddc, Mfge8, Schip1, Neurl3, Frrs1, Clint1, Cd200r4,
Fam168a, Ccng1, Aco1, Tcaf1, Card6, Ankrd48, Nab2, Tusc3, Havcr2, Gpc4, N4bp2l1, Col5a1, Klhl6, Gask1b, Per1, Clcn2, Capg, Jak1, Plgrkt, Ccdc88b, Pgcka1, Slc7a8, Zdhhc9, Map4, Ddit4,
Ampd2, Rnasel, Etnk1, Asph, Txnip, Apbb1ip, Pmaip1, Kit, Igf2r, Wsb2, Tmem51, Il1rl2, Adamtsl5, Cep170b, Ccdc186, Tsc22d3, Hif3a, Csf2rb, Lgals9, Arhgap9, Acod1, Hopx, Smarca2, Tnfaip3, Kank3,
Radx, Gab2, Rcsd1, Plk2, Inpp4b, Lpl, Coro2a, Mast1, Tnfrsf13c, Adk, Asnsd1, Glcci1, Acadl, Syngap1, Hic2, C3ar1, Pkd1l3, Alox5, Nhsl3, Gipr, Siae, Arhgdib, Matn1, Dync2i1, Cd80,
Sack1g, Trim25, Tspoap1, Cstb, Eng, Slc28a2, Csf2rb2, Ephx2, Il1rl1, Gcdh, Hk1, Pgam1, Tep1, Slc44a2, Pdrg1, Il1r1, Slc30a10, Pkd1l2, Samsn1, Emc9, Osgepl1, Cbfb, Peg10, S100a10, Cd55,
Hbb-y, Ngly1, B4galnt1, Plin3, Pdcd4, Kcne3, Dcaf4, Gfpt1, Arap2, Tspyl3, Nrgn, Atp7b, Mt2, Ncf2, Dctn6, Atp6v1b2, Glipr2, Adcy7, Cd200r3, Rnd2, Inka2, Zfp36l2, Gm8113, AC149090.1, Klhl23,
Perp, Nabp1, Aqp3, Rhobtb1, Clstn1, Rasd1, Esyt2, Ppp1r3b, Sh3d19, Col18a1, Plpp1, App, Sh2d4a, Prrg2, Ank, Nxpe3, Gfod1, Man2b1, Rps6ka2, Bdh1, Rfx5, Tmem40, Ptgr1, Dclk2, Apobec1,
Abcg1, Aqp8, Spi1, Spa17, Acvr1b, Tph1, Pfkfb4, Stk25, Dffb, Rec8, Itgb2, Vim, Dock2, Tespa1, Sat1, Tnr, Mindy3, Arhgef10l, Map3k6, Pygl, Patl2, Arhgap15, Clca3a1, Casp3, Gpx3

Down-regulated or lower (250):
Pcx, Stom, Trim10, Ctsg, Suco, Ehd3, H2-K2, Ypel4, Gp9, Isg15, Tbcel, Slc44a1, Nfe2l1, Mmrn1, Tnfrsf21, Hmox1, Capn5, Tmem140, Reep6, Clu, Alas2, Tuba4a, Prkab2, Atp1b2, Fhl1,
Mgll, Gadd45a, Htatip2, Tmem67, Fabp4, Snrk, Kbtbd7, Prokr1, F5, Pls1, Tent5c, Slc30a1, Gvin1, Rsph9, Tmem131l, D5Ertd579e, Apol11b, Thbs1, Stk40, Scin, Mdp1, AW011738, Mcpt8, Pde5a, Zyx,
Dcaf12, Zfp704, Slc22a4, Erfe, Prg2, Angptl4, Atf5, Alox12, Slc43a2, Ube2l6, Slc43a1, Bcr, Epb41l1, Smtn, Il4ra, Cavin2, St7, Nacad, Tcp11l1, Cma1, Ctdsp2, Treml1, Rsad2, Abtb1, Gfap,
Epb41, Trib3, Stradb, Tcp11l2, Pf4, Rbpms2, Dstn, Pir, Crcp, Slc7a11, Mpl, Mpo, Slfn14, Dmtn, Fgfrl1, Hus1, Ube2o, Slc14a1, Dapk2, Lcp2, Shb, Hemgn, Ccne1, Agrn, Cyb5r1,
Oasl2, Tmcc2, Timp3, Mkrn1, Fam78a, Agpat3, Cdc25b, Rad23a, P2rx1, Reln, Cpeb4, Tmsb4x, Tuba8, Fam107b, Bbc3, Pde3a, Ctsf, Fars2, F2rl2, Ltbp2, Tpcn1, Marchf3, Incenp, Slc4a1, Zfp874a,
Ro60, Rasl11a, Bcl2l1, Acot2, Gclc, Ndrg2, Hectd4, Mpp2, Slc20a1, Cdr2, Mthfd2, Tspo2, Atg14, Nlrp6, Rit1, Specc1, Fbxo30, Vwf, Ifit1, Ptpn14, Mmel1, Lgmn, Atf4, Ifitm2, Rundc3a,
Tinagl1, B3gnt7, Tmod1, Bsdc1, Cpa3, Brpf3, Tmem65, Ube2h, Gpcpd1, Slc22a23, Jun, Trim58, Nyx, Rasgrp2, Dennd4a, Hycc1, Maml3, Slc1a4, Ern1, Klf3, Ranbp10, Ndrg4, Sla2, Elmo1, Gvin4,
Dyrk3, Ugdh, Siah1a, Tpm1, Pim1, Tpm4, F10, Ackr3, Slc25a51, Fhdc1, Snca, Xpo7, Slamf1, Ddit3, Prune2, Fam220a, Trafd1, Ubap1, Prxl2c, Saxo6, H1f0, BC055324, Myom1, Grap2, Hesx1,
Sowaha, Irag1, Stk10, Acbd4, Pi4k2a, Snx22, Vwa5a, Jade3, Ypel5, BC100530, Plaat3, Ctdspl, Slc4a5, Lrrc32, Plac8, Mxd3, Bpgm, Ldlrad4, Tubb1, Hbq1b, Dusp8, Pabpc1, Gtpbp2, Plxna2, Gm10638,
Cd9, Sppl2b, Osbpl9, Akt3, Samd11, Ston2, Adrb2, Mavs, Srxn1, Sqstm1, Gsn, Peg3, Calcoco1, Trgc1, Itga6, Lpin2, Lyz2, Slc48a1, Dnajb2, Pde3b, Ifitm3, Isca1, Ppbp, Gvin2, Ank1
